# NEK9 knockdown 96h MCF7

Organism: Homo sapiens
Source: Enrichr library L1000 Kinase and GPCR Perturbations
Set type: genes differentially expressed after knockdown, knockout, mutation or overexpression of the named gene
Resource: https://clue.io/

Up-regulated or higher (300):
AATF, ABCD1, ABCG4, ACSM1, ADAMTS12, ADAMTS7, ADORA1, AKR7A3, AOAH, APBA1, APOD, APOL3, ARHGAP1, ATP6V1B1, BBS10, BCL2L2, BCLAF1, BRF2, BTG3, BZW2, C1orf21, C5AR2, CACNA1B, CACNA1H, CALCR,
CCDC30, CCDC40, CCDC71, CCL13, CD209, CD22, CDK10, CDK3, CDKL3, CEBPD, CHRNB4, CHST15, CLBA1, CNGB1, COA1, CPVL, CRHR2, CRISP3, CRKL, CTDSPL, DAGLA, DDA1, DES, DKFZP434A062, DLK2,
DNAJB4, DNAJB5, DNAJC6, DPF1, DUSP8, EDRF1, EPB41L3, FAAP100, FAM106A, FAM131B, FAM13C, FBXW10B, FCGR2A, FFAR3, FKBP2, FLJ11292, FLJ11710, FLJ42627, FOLR2, FOXH1, FRMPD4, FZD7, GART, GCNT4, GFOD1,
GGT5, GHRH, GJA5, GJC2, GNB3, GNG13, GNRH1, GPC1, GPR12, GPR45, GPR68, GRIN2A, H2BC12L, HCG26, HCN4, HDAC11, HEXA-AS1, HIPK1, HLA-DOA, HNF4A, HOXD11, HR44, HS6ST1, HUNK, IBTK,
IFI44L, IFNA16, IFNA6, IGF2BP2, IL15, IL22, ITIH2, KATNB1, KCNAB3, KCNB1, KCNC2, KCNC3, KCND3, KCNJ5, KCNV1, KIAA0319, KLHL22, KLHL4, KLRA1P, KPLCE, KRT19P2, KRTAP1-3, KRTAP4-7, KSR1, KXD1,
LINC01565, LINC02249, LINS1, LITAF, LLGL2, LOC100130331, LOC100130741, LOC100131298, LOC100294145, LOC100505960, LOC92249, LTBR, LZTS1, MAFG, MAGEB3, MAMLD1, MANEA, MAP7D3, MAPK4, MAPK8IP3, MAPRE3, MASP2, MCTP2, MDN1, ME2,
METTL2B, MGAT3, MGC4859, MISP, MMP24, MOGAT2, MRPS10, MYLK, MYO7B, NAT8B, NCR1, NDUFA5, NECTIN2, NEU2, NFASC, NFKBIB, NGB, NMT1, NOP16, NR0B2, NR5A1, NRG1, NT5M, NTN3, NUP205,
NUP58, OR2J2, OR5I1, OR7C1, OTOF, OTUD3, OXCT2, OXT, PAK5, PAPPA2, PAX4, PCDH11Y, PDCD1, PDHX, PDPK1, PHB2, PHEX, PIN1P1, PLEKHA8P1, PLPPR4, POLR2A, POU2F1, POU3F3, POU6F1, PPFIA2,
PPIEL, PRDM10, PRKAG2, PROP1, PROZ, PSORS1C1, PSPN, PTMS, PTPN14, PUM1, PVR, QPCTL, QTRT1, R3HDM1, RABGGTB, RACK1, RANBP3, RASL10A, RBMY2FP, REPS1, RFX1, RFXAP, RIF1, RIOK3, RNF122,
RPL7, RPS16, RPS4X, RSPH6A, S1PR2, SATB1, SCN2B, SDC3, SELENOF, SEMA7A, SLC12A4, SLC19A2, SLC1A7, SLC49A3, SLC4A10, SLC4A5, SLC9A3, SLCO2B1, SMAD2, SMIM14, SOCS2, SPART, SPATA20, SPIN2A, ST8SIA3,
STARD8, SUGP2, SUPT7L, SYT12, TACR2, TAPT1, TCP10L, TFAP2A, THAP3, THAP4, TMEM123, TMEM212, TMEM238L, TMEM63A, TMPRSS4, TMSB4Y, TP53AIP1, TP53BP2, TRBC2, TRDV3, TRIM48, TRMT9B, TSPAN2, TUFT1, TUT1,
UBQLN4, ULK1, UMOD, UNC119, UNC119B, UNC93A, USP18, USP22, UTP11, VEZT, VSTM4, VWA7, VWA8, WRNIP1, WSCD2, WWP1, YIPF4, YIPF5, YWHAZ, ZBTB22, ZBTB7B, ZFAND3, ZNF280B, ZNF395, ZNHIT6

Down-regulated or lower (300):
H3C7, NDUFS8, EMC9, PDE6B, BCAT1, STMN1, MGAT4B, TWF2, LYPLA1, CHUK, USP8, ZNF747, STX6, SPRING1, ANKRD34C, NIN, SLC35C1, PAX7, LUZP4, VIP, FGFR1, SPAG11A, SLC35B1, RPS10, SLC12A1,
OAZ2, CA5BP1, STX17, CUZD1, TTC23, IDI1, S100A4, TGIF2, FIBP, TAS2R13, PAOX, HDGF, SAMHD1, LIMS2, CFLAR, ANGPT4, PHF11, GABRB2, FOXB1, RPL9, SPEF1, PSG2, TNNI3K, PYHIN1, PRKACA,
CLUL1, ATR, LRP1B, OR3A2, DLEU1, ATG4B, C2CD5, RPS12, ITGB1BP1, LYL1, FHOD1, AK5, XPA, FAM90A1, TRPA1, RGS7, DLEC1, OGFOD2, CNPY2, FGF1, CCS, MAGEC3, OSGEPL1, MED16, UTS2,
ZNF175, INTS5, AKAP6, IZUMO4, RAD9A, NEK1, MED8, GSN-AS1, TFR2, MTA1, EXOSC4, CTC1, ASIC2, TUBA1C, SLC24A1, PRSS1, ERG28, PARG, MAGED1, IRF4, MTMR8, CEP41, LOC100130354, IVD, CYP2C19,
TREM2, MRPS11, PRR7, DTNA, POLRMT, PLA2G5, ELL, RMND5B, FTSJ1, SPRED2, UGGT1, SCAF4, NIPSNAP3B, POLR2I, NDUFS2, RPP30, PRPF6, INVS, LEMD3, HAPLN2, ZFP64, DCAF1, MNAT1, MOBP, AKAP10,
DHTKD1, KRT84, SLC25A31, TCL6, MTHFR, NACA2, ZMYND8, ZIC3, SPHK2, CSF3, ART3, PON1, MAGEA11, PACC1, SNX29, BACE1, SOX14, SLC25A20, TXNL4A, KRT76, CPA1, PKNOX2, PRLH, NDUFS7, ARMC7,
TRADD, PTBP3, CDK17, RIC3, FNDC3B, WNT8B, CCDC121, CFL1, SAFB, HCFC1, VBP1, LYPLA2P1, F12, MGAT2, ZKSCAN3, ENOPH1, HERC3, HNF1B, TUBA1B, ICMT, DCLK2, THTPA, SENP5, CCDC69, SNAPC5,
CRYGA, ZNF154, ATRN, RNF220, CDKN2D, P3H4, HACD3, UCP3, TSSC4, BMP2K, CREB1, ITGAE, STUB1, ITGA3, SIPA1, MALT1, USP48, NECAB3, TRIP4, PPIL6, NELFCD, PSD4, DHX34, OSBP2, APOBEC2,
PRAMEF11, ZNF282, MSRB2, FOXN3-AS2, KERA, RPS24, CRYGB, CACNG4, LANCL1, MAN2A2, ECE2, POLG2, GPSM3, APEX2, GIGYF2, NFS1, TRPC4AP, MMP27, PDK2, MRPL41, GABRQ, RNF103, ENDOU, FCN2, WIPF2,
ELL2, MLN, PPFIA4, USP2, CYP4F8, RBM5, KLRF1, BFSP1, WRAP53, SDHA, WDR18, ARHGEF17, GLP1R, SSTR5, ODC1, RSU1, KIR2DS5, CHMP4A, LSR, CTSZ, ANGEL1, RAB30, EEF1G, ZFHX2, VENTX,
MELTF, RPL32, RAB40B, LZTR1, TAFAZZIN, USP19, YTHDF3, CBX2, EIF4EBP2, SYDE1, BRD9, NPY2R, MSL2, CAMK4, FGF23, HTR1D, UBE4A, STEEP1, TADA3, IGHMBP2, OR7E156P, ZNF223, LRP5, SMO, CEP70,
ADARB2, UROS, MCHR1, SPOUT1, KRT37, NPBWR2, GRAP2, VPS39, CEP76, COPS7B, GNAS, FAM114A1, HDAC4, KCND1, ZNF557, PPP4R4, ATRNL1, RPL23A, ANKRD26, CARMIL1, LRRC14, DNAJA4, FTCD, NXPE3, TNP2
